Organism: Homo sapiens
Source: Harmonizome dataset GEO Signatures of Differentially Expressed Genes for Kinase Perturbations
Set type: kinase perturbation
Association: gene-kinase associations by differential expression of gene following perturbation of kinase
Measurement: gene expression by microarray

Increased expression (300):
NANS ANXA2 RPUSD4 CDK7 APBA2 RPS15A OTUB1 MRC2 SAMD14 RDH13 RPL32 INPP4A STAM ZNF721 HAUS2 GSS PUM1 UBE2R2 IKBKG DHRSX KIF13B PTRH2 ZC2HC1A PUF60 KCTD2
PITX3 SNIP1 ARHGAP17 TUSC1 DNAJC3 SAMM50 ARHGEF26 ADK IP6K2 NDUFS8 NDST1 SH3PXD2A TTC1 RAB37 PTP4A2 PAAF1 SMUG1 TMCC3 PSMF1 PELO RBM22 EEF1B2 ILKAP RPS24 TRMT112
EXOSC1 ATP6V1F OXCT1 AKAP17A GSPT1 TMCO4 WIPI1 CAMTA2 RPL18A RPL19 TBCK GNB5 TMEM11 TPT1 LRRC3B POLR3D CCDC88C POLR2H LGALSL WDR89 EEF1E1 RPS14 DNAJB12 ITPA FBXL4
STEEP1 RPS3A DCUN1D5 GNPDA2 CD9 FRMD4A CTSZ MED15 ZBTB46-AS1 ZNF548 EXD2 SLC2A12 WBP4 ALG12 BRAP RBMX2 UQCRC1 ASNSD1 ARSK LAGE3 KLHL28 HSBP1 DHX8 FBXO8 TMEM263
CD93 PSMD11 CCT7 LRPAP1 GNL1 IQCE TNRC6C CORO1B WDR83OS SLC38A12 HAUS7 UQCR10 FAM81A ZDHHC16 YWHAH-AS1 AKR1C4 CKLF DKK3 KCNA4 ELMO1 VIM TRMT1 B3GALT6 INTS15 CEPT1
PRORP RCC1 PEX3 PDLIM1 SLC23A2 FXN GLUL ZNF2 COG3 YLPM1 PPA1 NAA10 CDK20 ENOPH1 TMSB10 WSB2 ZNF502 STX7 UBE2D1 DBN1 PWP2 CDC42 UTP11 CTDSP2 TMEM177
MYO19 NKIRAS2 ZNF692 BANP OSTF1 UCK1 LAMA1 MRPL51 RRAS2 PDLIM4 NPY4R FBXO30 TONSL COX7B MICAL3 TIMM21 ZNF207 ABL2 CST5 JAM3 NOP58 THOC3 PPP2R2D AGO3 TESK1
HNRNPA3 TWNK TAPT1 ZC3H7B FKBP1A LRCH4 UBAP1L SNRPD2 MAGED2 TBCB FNDC11 EEF1AKMT3 MRPL23 LCMT1 LCMT1-AS2 EPB41 EXOSC4 ZNF764 UBL3 APOC4 PRR15L BNIP1 THAP3 ZNF300 CORO2B
CAMLG ZDHHC12 ALPI DYNLL1 MOCS3 PTPRD PANX2 STX8 GNA14 PRSS22 PSTK LOC283788 STARD13 TMEM50A GNAZ UPP1 ANKHD1 CNOT4 CENPN SMAD5 PARL PTPRA SAT2 APIP ADARB1
FOSL2 SNX27 TICAM1 SUPT5H RETSAT CLK2 TMA7 OSER1 SNRPD1 NSMCE4A PSMA1 CD276 TMEM242 TNFRSF4 LSM8 BUD31 NEMP2 TMEM185B CNNM3 MAP3K12 KCMF1 FYRD1 TNFAIP1 ZNF696 NELFE
IMPG2 SLC25A17 PSMD1 MIEN1 ITM2B PSPC1 DMAP1 DTWD1 TMEM164 NTAN1 JADE1 RWDD3 NDFIP1 SDCCAG8 SDHA RAMAC ACBD5 ZFP36 PHIP LNX2 C1QBP GAPVD1 TRAPPC10 FLVCR1 ZNF395
SCML1 RAD1 PLCB1 C10orf95-AS1 VPS29 AKR1B1 PHC3 FOXD1 DCUN1D1 MAP3K7 MBIP SNRPA1 ACVR2A EIF2B5 TAOK2 ASXL1 VAX2 SBNO1 PCDHGA4 AIG1 ATG4D CAMK2D FBXO17 PLPP1 FDX1

Decreased expression (300):
DNAJC7, ATP6V1E1, CHMP4B, VMA12, RNF166, ARF1, MSANTD3, PCID2, SDHAF3, RMDN3, ERP29, PAICS, ICMT, RFC1, ABCF1, PDAP1, PARVG, TMEM94, SCAF11, TGOLN2, NEK6, BMP2K, TAMALIN, PRELID2, LARS2,
INTS3, FBXW11, GTF3A, EMD, GSR, MPZL1, PPP2R3C, HADH, DARS1, TMEM267, CAMK2G, DDX31, PPP2R3B, LSM1, GTF2H3, TOMM20, ADGRL4, TGS1, TMEM209, PLPP5, SP1, ZMPSTE24, PSMB1, PSMA4, MAPRE3,
RPIA, FBXO22, DCAF13, TBC1D20, TARBP1, KDM4A, OGFOD3, PPA2, DCUN1D4, PEBP1, FOXN3, PAFAH1B1, GNAS, ACVR1B, WWC2, NACC2, ATCAY, IFT46, UIMC1, STAU2, EIF4B, PLEKHO2, NNMT, ASF1B, INTS7,
ZNG1E, ENDOG, SUMO3, CDK6, PHKG1, CRISPLD1, MAGT1, MARCHF6, CALU, AGPAT1, CILK1, DDX23, LCMT2, PHACTR4, POP5, ARHGDIB, DDOST, CHKA, H3C10, BDH2, NARS2, ATP2A1, BCL6, PLA2G12A, ECI1,
S100A2, DYNLT2B, RHBDD1, RMC1, PEX14, ENTPD7, EPOR, AIRIM, RFWD3, ANKRD49, PDIA5, SDF2L1, PMEPA1, ITGB1BP1, STIM1, TWIST2, NCOA3, ARMCX2, FUBP3, STAT5B, PGR, ERLIN2, GPANK1, AKAP4, SETD6,
PKN3, ACAD9, SLC46A3, ZNF606, TMED1, RAC1, ADAMTS8, METTL13, ZMAT2, PHF10, HSPA8, EIF4G1, SIRT3, RUVBL1, GDE1, ALDH4A1, ATP1A1, CEP85, MESD, CCDC107, THADA, KCTD11, CDC73, LRTOMT, HACD1,
DHX35, ATOSB, TMEM54, COMMD3, TSPAN3, VIPAS39, TNPO2, KANSL1L, AP4M1, LRRK1, AIMP2, UBE2F, NEK9, NUDCD1, NT5C2, NOTCH1, ZCRB1, APPL2, ATG2A, TMEM47, BFAR, WDR73, RAB14, KDM2B, CHMP5,
KSR1, NFATC1, SMYD2, HMBS, PTK7, REXO2, TMEM204, OTULIN, HLA-DQB2, XRCC6, TUT1, MUM1, SUV39H1, MINDY2, AGGF1, SELENOW, RNGTT, CTTNBP2NL, NOL6, IPO4, CNPY3, LMCD1, GCDH, SRBD1, ARV1,
EMC6, CDH23, TRAM2, PDSS2, MLEC, DFFB, ST13, MTR, E2F5, PJA1, BUD13, SGSM3, TMEM170A, PRKDC, FADD, USP13, ZFYVE9, ARHGEF9, PCGF6, TMEM143, PSMD4, DARS2, WWP2, ITPR1, NDUFV1,
B3GAT3, CNIH1, SNRPF, BCKDHB, NAA38, STK38, RAPGEF1, TTPAL, SHROOM3, SLC6A11, STAT3, CEP89, TMEM248, PNMA1, COPZ1, ABHD4, ARL6IP1, CUL2, EIF4H, KDM1B, H2BC7, CLASP1, ATP5PB, UTP25, TMEM230,
PEG10, HCG18, VAPA, THRIL, RSF1, FASTKD3, AMDHD2, ATP8B2, HINT3, NOL12, S100A6, CEP57, SERBP1, PTEN, BRWD1, DYNLT1, STX6, FRMD5, RNF167, VPREB1, SLC8A3, PRRG4, CHAC1, TENT2, VPS8,
HDAC4, H2AZ1, ECHDC1, EEF2, SPECC1L, ADCY3, KIF1B, FGD3, PCGF5, CD2AP, RCL1, RNF135, HAT1, CHRND, EHMT1, DHODH, TXNRD1, HS3ST5, PI4K2A, NEDD8, ERO1B, FLNC, LGR4, FBXO31, UQCC1

Set: CDK6_knockdown_93_GSE27869
Study: GSE27869
Link: http://www.ncbi.nlm.nih.gov/geo/query/acc.cgi?acc=GSE27869
